Organism: Homo sapiens
Source: Enrichr library RummaGEO DrugPerturbations 2025
Set type: genes differentially expressed after treatment with a drug or compound
Resource: https://rummageo.com/

Up-regulated or higher (332):
FASTKD1, PRICKLE2, GUCY1B1, RASSF6, KCNJ16, CDK6, FLAD1, PPP1R1A, ENPP3, SST, MINDY2, KLK6, TSPAN7, KLHL14, PMEPA1, IGSF1, NPY1R, COXFA4L2, NEFL, GRB7, FRYL, FHIT, ACSM3, ARHGEF16, UGT1A6,
SLC35F5, UBD, CACNA1D, CP, CREB5, FXYD2, RHEX, PLPPR5, PLCH2, SPMAP2, SERPINA5, SEMA6A, MTAP, TINAG, EMX2, SLC25A30, TFCP2L1, AKAP12, TBL1Y, MCF2L, HNF1B, PARD6B, LAMA5, EN2, CRTAC1,
TMEM273, SLC35F1, ASB2, CX3CL1, RAB20, CRTC2, CLDN1, GLDC, MRS2, CHST13, PTPN3, SERPINA3, POLG2, TMEM139, DEFB1, TBC1D3D, DBNL, MSL3B, SLC17A1, CNIH4, ERICH1, TMC6, GUCA1C, DENND4C, MIOX,
CDH17, SUSD4, SIPA1L2, TTC39A, ILDR2, UGT8, WDR91, UGT1A4, GPC4, PCDHA4, PPP1R14C, ADGRG1, DENND1C, CRB3, SEMA5B, DCAF12L1, UNC79, PTPN18, AIG1, LSR, ABCC2, FUT9, AMBP, PTAR1, ABCC4,
FBH1, KIF12, UGT2A3, ALOX5, MTMR9, KMO, TBC1D3G, MINDY4, DUSP6, QRFPR, ITGB3, TP53BP2, OGDHL, THOC5, DDC, MYCN, TMT1B, SPNS1, EFCAB13, FBXO28, USH1C, PTBP3, TCIM, TOX3, LIAT1,
CACNA1H, ZNF852, DIRAS2, AICDA, ZIC2, DHRS11, FZD1, MMP7, SEC14L6, FIGNL2, HAS3, CCDC198, COL27A1, PLK5, PRAME, DNM2, NYX, RNASET2, TNNI1, PLXNB1, UGT1A10, PREX2, SOX1, SYK, ABHD11,
PFKFB3, GCC2, ZNF736, TES, KIRREL1, L1CAM, SLC17A3, MNX1, KIAA0408, NPBWR1, OR2I1, LIN7A, DEPDC5, EOGT, EGLN1, MYO3A, SGPP2, BRINP1, TEX22, FAM162A, ELFN1, SULT1C4, MYEOV, ZNF280C, HGD,
KCTD1, RAB5A, VAV3, SERPINA6, LRRC4B, STRC, WNT10A, SOX11, DNTT, LRRK2, ARX, SOX4, SLFN13, CNTN6, DNAAF3, IL17RB, PPARGC1A, TNF, GPRC5C, GRIN2B, B3GAT1, PGBD5, KCNJ15, NKX2-1, ATXN7,
DACH1, DDTL, LSAMP, ZSCAN20, ANXA4, ALDH1A1, GALR2, DUSP13A, SLC44A5, UNC13C, ZBTB33, RPRD2, ENPEP, ENTREP2, RORC, PATJ, SALL1, ASPHD1, ARID4B, UGT2B7, SGK3, ZNF608, PRSS56, TNNI2, RNF44,
INO80D, ZNF605, IMPA2, RELN, COQ8A, NELL2, RAB6D, SLC3A1, SLC34A3, FREM2, RNF128, PALS2, FAM117B, SLC17A4, KIAA1958, N4BP3, MACF1, TRABD2B, PRSS50, PRR14L, DSCAML1, MYEF2, GSTA1, VCAN, ISCA1,
NBEAL1, ZDHHC23, UGT1A5, NRG3, MRPS25, SLITRK2, SMTNL2, FAM110C, DMRTA1, PCSK5, FLT3, P4HA1, CYP3A5, SHH, FRK, DOC2B, KIF21A, ZNF536, ABCB1, SPNS2, RGS17, HABP2, CTTNBP2, PLA1A, FGFR3,
ABCA12, SLC48A1, HOOK1, HAVCR1, UGT2B17, FXYD6-FXYD2, KBTBD11, HLF, TM4SF18, FGF9, C3orf62, LAD1, SMIM18, ITIH5, C19orf38, AK4, MNMIP1, SLC9A2, BCAP31, EFHB, TRMT9B, MSR1, SPNS3, SERPINF2, FGFR2,
DAPK1, SHISA9, AMIGO2, WDR55, ZBTB5, NUAK2, PAQR8, MARS2, RALGAPA2, LRRTM2, GMCL1, SAXO2, SLC67A2, ADCY1, SLC34A1, TIMD4, TSPAN12, PIGU, GDPGP1, MACROD2, SLC17A2, ZBTB34, WDR47, CHL1, GUCY1A1,
DOK7, LRRC31, NXPH4, AGPAT4, PDZK1, MIGA1, ELF3

Down-regulated or lower (1225):
AAAS, ABHD12, ABHD17A, ABI3BP, ABLIM3, ACAP3, ACOT8, ACTL10, ADAMTS10, ADAMTS12, ADAMTS2, ADAMTS6, ADAMTSL4, ADCY9, ADI1, ADIRF, AFAP1, AGAP9, AGMAT, AGTR1, AK1, AKIP1, AKR1C1, AKT1S1, ALDH2,
ALDH9A1, ALKBH3, ANAPC13, ANAPC5, ANKDD1A, ANKRD13A, ANKRD49, ANLN, ANO4, ANXA1, ANXA10, ANXA3, AP5S1, APBB1IP, APBB2, APH1B, APIP, APOBEC3D, APOL3, APOLD1, ARAP3, ARHGAP23, ARHGAP28, ARHGDIB, ARHGEF12,
ARHGEF17, ARHGEF39, ARL2, ARL4D, ARMCX1, ARMCX2, ARMCX5-GPRASP2, ARRB1, ARSI, ASAP3, ASPSCR1, ATF7IP2, ATG12, ATG14, ATG2B, ATG7, ATL3, ATMIN, ATOX1, ATP2B1, ATP6V1C2, ATP8B1, ATP8B2, ATRN, AVEN,
B4GALT6, B9D1, BACE1, BATF3, BCAT1, BCL6, BCO2, BDKRB1, BDKRB2, BEX2, BEX3, BLID, BLMH, BLOC1S6, BMP4, BMPER, BNC1, BRD10, BRMS1L, BTBD6, BUD13, C11orf58, C11orf91, C13orf46, C1QL1,
C1QTNF2, C1QTNF5, C1R, C2CD2L, C3orf52, C5orf63, C6orf132, CA5B, CABLES1, CABYR, CACNG6, CALB2, CALCOCO2, CALD1, CALHM2, CALM1, CALR, CAMK2A, CAMK2D, CAMTA2, CAPZB, CARD16, CARD6, CASP1, CASP3,
CASP4, CATSPERH, CAVIN1, CAVIN3, CBFB, CBR1, CBR3, CBX1, CCBE1, CCDC136, CCDC15, CCDC80, CCDC90B, CCHCR1, CCNA2, CCNB1, CCNB2, CCNF, CCNL2, CCNO, CD163L1, CD248, CD34, CD47, CD59,
CDC20, CDC25B, CDC42, CDC42EP2, CDC42EP5, CDCA3, CDCA7L, CDH11, CDH13, CDH24, CDHR1, CDK1, CDK2AP2, CDK5RAP1, CDKN1B, CDKN2C, CDKN3, CDV3, CENATAC, CENPA, CENPB, CENPW, CEP57, CEP70, CEP85,
CFAP20, CFAP58, CFAP91, CHID1, CKAP2L, CKAP4, CKB, CLCN6, CLIC4, CLIP3, CLMB, CLMP, CLTB, CMPK2, CMTM7, CMTR1, CMTR2, CNEP1R1, CNN2, CNNM1, CNRIP1, CNTLN, CNTNAP1, COA4, COA7,
COL17A1, COL4A5, COL4A6, COL5A1, COL8A2, COMMD10, COMMD9, COPS4, COPS6, COPZ2, COQ10A, CORO6, COXFA4L3, CPA2, CPA4, CPA5, CPLANE2, CPNE7, CPSF7, CPT1A, CREB3L2, CREBL2, CREBZF, CSF2RA, CSRP3,
CSTF2, CTAGE8, CTDNEP1, CTIF, CTNNB1, CTU2, CWC15, CWC27, CWF19L1, CXCL14, CXXC1, CYB561, CYB561A3, CYBRD1, CYLD, CYTH3, DAB2, DAPK2, DCAF5, DCBLD1, DCPS, DCTD, DDOST, DDR2, DDX60L,
DENND2D, DENND5B, DFFB, DGCR6L, DGKI, DHDDS, DHX29, DHX58, DIRAS1, DIS3L, DIXDC1, DKK1, DKK3, DLGAP5, DLL1, DLX1, DNAAF3, DNAJC24, DNAJC8, DNASE2, DNMBP, DNPEP, DOCK5, DOK1, DOK7,
DOLK, DPAGT1, DPH1, DPYD, DSTN, DTD2, DTX2, DTX3, DTYMK, DYM, DYNC1I1, DYNC2H1, DYNC2I2, DYRK4, DYSF, DZIP1, ECI2, ECSIT, EEA1, EFEMP1, EFEMP2, EFHD2, EFR3A, EGFL8, EGFLAM,
EHBP1L1, EHD2, EI24, EIF1AD, EIF2AK4, EIF4G2, EIF5AL1, ELAC1, ELL, ELOC, ELOVL6, ELP4, EMC1, EMILIN2, EML3, EMP1, EMP3, ENG, ENKD1, ENTPD5, EPAS1, EPG5, EPSTI1, ERAP2, ERC1,
ERC2, ERLIN1, ESPL1, ESRP2, EVA1C, EVC2, EVI5L, EXT2, F3, FAAP20, FADS2, FAIM2, FAM110A, FAM111A, FAM133A, FAM167B, FAM180A, FAM204A, FAM216A, FAM50B, FAM76A, FANCE, FBLIM1, FBLN7, FBXL7,
FBXO2, FBXO24, FBXO33, FBXO4, FBXO6, FCF1, FDX2, FERMT2, FHIP2A, FHOD1, FIBP, FILIP1L, FKBP15, FKBP1A, FKBP5, FLII, FLNC, FMNL1, FMO4, FNDC10, FOCAD, FOXF1, FOXJ2, FOXM1, FRAT1,
FRAT2, FRMD6, FSTL1, FSTL3, FYRD1, FYTTD1, G0S2, GABRE, GADD45A, GALC, GALNT1, GALNT2, GALNT6, GAMT, GATA2, GATA5, GCAT, GCDH, GCHFR, GCSAM, GCSH, GDF5, GEMIN2, GFOD1, GFPT2,
GINS2, GJA1, GK, GLI3, GLIPR1, GLIPR1L1, GLMP, GLTP, GMFB, GMPR, GNB1, GNB3, GNB4, GNB5, GNG4, GOLT1B, GPAM, GPATCH3, GPCPD1, GPD2, GPN2, GPNMB, GPR137, GPR176, GPR75,
GPRASP2, GPRC5A, GPRC5D, GPSM2, GPX8, GRAMD1B, GRAPL, GSAP, GSTO1, GSTP1, GTSE1, GXYLT2, GYG1, GYPC, GZF1, H1-3, H1-5, H2AC11, H2AC12, H2AC14, H2AC25, H2AC4, H2AJ, H2AX, H2AZ1,
H2AZ2, H2BC11, H2BC14, H2BC17, H2BC3, H2BC4, H3-7, H3C13, H3C7, H4C15, HACD4, HBB, HBEGF, HCFC2, HCLS1, HDAC5, HDAC7, HEG1, HEPHL1, HERC3, HEXA, HFE, HIKESHI, HMBS, HMGB2,
HMGN2, HMMR, HNRNPR, HOXB2, HP1BP3, HRH2, HS3ST3A1, HSDL1, HSPB1, HSPB2, HSPBAP1, HYCC1, HYI, HYLS1, HYOU1, ICAM1, ICAM5, ICMT, IFFO1, IFI16, IFI27, IFI30, IFIT1, IFIT5, IFITM2,
IFITM3, IGF2BP2, IGFBP4, IGHMBP2, IKZF5, IL1RN, IL24, IL37, IL6ST, IL7R, IMMP1L, IMPACT, INAFM2, INCENP, INPP1, INTS11, INTS4, IPO8, IQCJ-SCHIP1, IRAK4, IRF2BPL, IRX1, ISL1, ISOC2, ITGA5,
ITGAE, ITPK1, ITPRIP, IVL, JMJD7, JPH2, KAT5, KATNB1, KBTBD7, KCNH8, KCNK15, KCNN3, KCTD19, KDM1A, KDSR, KHDC1, KIAA0513, KIAA0586, KIF11, KIF14, KIF17, KIF18A, KIF18B, KIF20A, KIF2C,
KIF4A, KIRREL3, KITLG, KLHL26, KLHL5, KNL1, KRT15, KRT18, KRT7, KRT8, KTN1, LACTB, LAMA4, LAMP3, LAYN, LDLRAP1, LENG1, LHFPL2, LHPP, LIMA1, LIN52, LLGL1, LMBR1, LOX, LOXL1,
LPIN2, LPP, LRCH4, LRMDA, LRP5, LRRC26, LRRC32, LRRC36, LRRC51, LRRK1, LRRN4CL, LSM6, LTB4R2, LTBP3, LUZP1, LVRN, LY6E, LY96, LYSMD2, LYSMD3, LZIC, MAGI2, MAGT1, MAMDC2, MAML2,
MAP1LC3B, MAP3K20, MAP3K3, MAP3K6, MAPK11, MAPK8IP2, MAPKAP1, MARCHF3, MARCHF4, MARK3, MARVELD1, MBD1, MBNL1, MBTPS1, MCAM, MCIDAS, MCUB, MDK, MED19, MEDAG, MESD, MESP1, MESP2, METAP1, MFAP2,
MFSD1, MICB, MIIP, MKI67, MLEC, MLLT1, MLPH, MMAB, MMP3, MMRN2, MND1, MOCS2, MOGAT1, MORN3, MPDU1, MPP2, MPP3, MPV17, MRFAP1L1, MRGPRF, MRI1, MRPL20, MRPL23, MRPL40, MRPL48,
MRPL53, MRPL54, MRPS18C, MSLN, MSRB1, MST1R, MT1E, MTCH1, MTCH2, MTG2, MTHFSD, MTOR, MTRR, MUSK, MVB12A, MXD1, MXD3, MYBL2, MYD88, MYH3, MYL12B, MYO1B, MYZAP, NABP2, NADK,
NAGPA, NAPB, NAV2, NAV3, NBPF11, NCAPD2, NCAPG, NCAPH, NDN, NDST2, NDUFAF2, NECAP1, NECAP2, NECTIN3, NEDD4, NEDD4L, NEGR1, NEK2, NEK7, NEURL1B, NEURL2, NFASC, NFATC3, NFIA, NFIB,
NFIX, NGDN, NGF, NID1, NID2, NIPAL3, NIPSNAP3A, NLGN2, NLRP2, NMRAL1, NNMT, NOG, NOL12, NPDC1, NPHP3, NPR1, NPTX1, NPY4R2, NR3C1, NR3C2, NSD2, NSFL1C, NSMCE4A, NT5C2, NT5C3B,
NUCB2, NUF2, NUMA1, NUTF2, NXPH2, NYAP1, OAZ1, OLFML3, OR2A1, OR2F1, OR2T8, OR2W3, OR52I2, OSBP2, OSBPL6, OSMR, OXCT1, P2RX5, P2RX7, P2RY1, P3H2, P3H3, P4HA3, PABPC4L, PACS1,
PAPSS2, PARK7, PARP12, PARP2, PARVA, PAX6, PBK, PCBP2, PCBP3, PCDHGA11, PCDHGA5, PCDHGC5, PDCD1LG2, PDE1C, PDE4A, PDE4B, PDLIM1, PDLIM4, PDLIM5, PDP2, PDPN, PDPR, PDZD11, PEBP1, PFDN5,
PFN2, PGM2, PHACTR2, PHAF1, PHEX, PHF13, PHF19, PHKB, PHLPP1, PHYKPL, PI4K2B, PICALM, PIF1, PIGT, PIGU, PIMREG, PINK1, PITPNM2, PITX1, PLEK2, PLEKHG4, PLEKHG6, PLEKHM2, PLK1, PLOD1,
PLOD2, PLPP6, PLPPR2, PM20D1, PNRC2, POGLUT3, POLD2, POLD3, POLE2, POLR2G, POPDC3, PPARD, PPP1R12C, PPP1R3G, PPP2R1B, PPP2R3C, PPP3CA, PPP4R1, PPT2, PPWD1, PRDM2, PRIM1, PRKRA, PRMT7, PROC,
PRPF39, PRPF4, PRR23C, PRRT1, PSG5, PSMA1, PSMA3, PSMA6, PSMB6, PSMB8, PSMC1, PSMC3, PSMC6, PSMD10, PSMD13, PSMD2, PSMD7, PSME2, PSRC1, PTEN, PTGIR, PTMS, PTN, PTOV1, PTPMT1,
PTPN1, PTPRA, PTPRB, PTS, PTTG1, PTX3, PURA, PUS3, PXDN, PYCARD, RAB13, RAB31, RAB42, RAB4B, RAB8B, RAC2, RACGAP1, RAD52, RAET1G, RAMP1, RAMP2, RANGRF, RAPGEFL1, RAPH1, RASSF8,
RBBP8, RBFA, RBM14-RBM4, RBM24, RBMS3, RCAN1, RCAN2, RCC1, RCC2, REC114, REEP3, RELL2, RER1, RERE, REXO2, RFLNB, RFTN1, RFX2, RHBDL2, RHNO1, RHOD, RIBC2, RIMOC1, RIOX1, RIOX2,
RIPOR3, RNASEH1, RNF112, RNF169, RNF24, RNF26, ROBO4, ROCK1, RORA, RPL17-C18orf32, RPN2, RPRD1A, RPS13, RPS27L, RPS28, RPS6KA2, RPS6KB2, RRAS2, RRM1, RRM2, RRP8, RTEL1, RTN3, RTTN, RUMY4,
S1PR5, SACK1D, SACK1G, SAMD9, SAMD9L, SAP30L, SAR1A, SAR1B, SARM1, SART1, SAXO6, SCARB1, SCARF2, SCFD1, SCG5, SCGB1D1, SCGB2B2, SCML1, SCN8A, SCRN1, SDCBP2, SDF4, SEC22B, SEC24D, SECTM1,
SELENBP1, SELENOM, SELENON, SENP2, SERINC3, SERPINB8, SERPINE1, SERPINH1, SETD7, SFR1, SFSWAP, SFXN2, SGK1, SGMS2, SH2D4A, SH3BGRL3, SH3KBP1, SH3PXD2A, SHANK1, SHC1, SHCBP1, SIDT2, SIGLEC15, SIK3, SIRPB1,
SIRPG, SKA1, SKIC3, SLC10A7, SLC12A8, SLC15A3, SLC20A2, SLC25A28, SLC25A34, SLC35B1, SLC35E2B, SLC35E4, SLC37A2, SLC38A2, SLC43A3, SLC52A3, SLC7A8, SLC9A1, SLC9A5, SLC9A8, SLC9B2, SLCO3A1, SLFN11, SMAD4, SMARCA2,
SMC4, SMPD1, SNAI1, SNRNP40, SNRPD2, SNTB2, SNX19, SNX2, SNX24, SOAT2, SPA17, SPARC, SPEG, SPIN4, SRGAP2, SRGN, SRMS, SRPRA, SRSF10, SRSF3, SRSF4, SRSF7, SSR3, SSU72, SSX7,
STARD13, STARD4, STAT2, STAT5A, STEAP1, STEAP1B, STEAP2, STING1, STK17B, STMN1, STPG1, STX5, STX8, STXBP6, SUSD1, SUSD3, SVIP, SWI5, SYCP2, SYT12, SZRD1, TACC1, TACC2, TAF10, TAF1C,
TAF1D, TAF6L, TAGLN, TAOK3, TARDBP, TBC1D17, TBC1D23, TBC1D2B, TBX18, TBX20, TCEA3, TCF19, TCHP, TEAD1, TENT4B, TENT5B, TFPI, TGFB2, TGFBR3, THAP11, THAP3, THBD, THBS2, THOC1, TIAL1,
TIMM10, TIMP2, TIPE1, TIPE3, TKFC, TLR8, TM7SF2, TMBIM1, TMED7-TICAM2, TMEM106A, TMEM106C, TMEM117, TMEM126A, TMEM126B, TMEM154, TMEM168, TMEM17, TMEM217B, TMEM222, TMEM240, TMEM263, TMEM50B, TMEM70, TMEM71, TMEM9B,
TNFRSF1B, TNFRSF6B, TNFRSF8, TNIK, TNK2, TNPO1, TOP2A, TPM2, TPM4, TRA2B, TRAF5, TRAFD1, TRAM2, TRERF1, TRIM5, TRIM58, TRIM61, TRIM7, TRNAU1AP, TROAP, TRPC4, TRPV4, TSHZ1, TSHZ3, TSSC4,
TTC39C, TTC9C, TTLL10, TTYH2, TUBG2, TWIST1, TWIST2, TXNDC16, UBE2C, UBE2E3, UBE2J1, UBE2J2, UBE2L6, UBE4A, UBL3, UBR4, UBTD1, UCHL1, UCHL3, UHRF1, ULK2, UNC13D, UROD, USB1, USP15,
USP28, USP47, UVRAG, VAMP3, VDR, VEGFB, VILL, VPS26B, VPS51, VRK3, VSIG10, VSIG8, VSIR, VSTM2L, VTI1B, WBP1L, WDFY2, WDR25, WDR7, WDTC1, WNK4, WNT3, WWP2, XKR3, XKR8,
YAP1, YES1, YIF1A, YIF1B, YPEL4, YWHAE, YY2, ZBED5, ZBTB17, ZBTB38, ZCCHC17, ZCCHC3, ZCCHC4, ZCRB1, ZDHHC13, ZDHHC7, ZFP91, ZIK1, ZMYND8, ZNF154, ZNF175, ZNF185, ZNF211, ZNF229, ZNF23,
ZNF256, ZNF302, ZNF311, ZNF418, ZNF433, ZNF436, ZNF470, ZNF470-DT, ZNF501, ZNF502, ZNF511, ZNF549, ZNF551, ZNF586, ZNF593, ZNF671, ZNF747, ZNF772, ZNF773, ZNF785, ZNF829, ZNF846, ZNRF1, ZSCAN29, ZSWIM6

Set: GSE195568 1 V 0 PALBOCICLIB HUMAN
Study: GSE195568
